spironolactone-6255
Homo sapiens, Harmonizome dataset CMAP Signatures of Differentially Expressed Genes for Small Molecules

Set type: small molecule perturbation
Association: gene-small molecule associations by differential expression of gene following small molecule perturbation
Measurement: gene expression by microarray

Increased expression (100):
ABHD17B AFDN ARHGEF2 ATP11A C14orf93 CD3D CDHR1 CEP162 CFLAR COL4A1 CST6 CTSF DCN DNAJB12 DNAJC17 EFNA3 EMX1 EPHB6 EXOC7 EXPH5 FARP1 FCAR FHIT FZR1 GABRR2
GALR3 GGT1 GRIP2 GSTP1 GUCY1A2 HFE HOXB7 HOXC10 HPSE2 IFI6 IFIT1 IRF9 ISG15 ITGB8 JAKMIP2 KLHL22 LIMK2 LLGL1 LMF2 LRP12 MAG MAN1A1 MAP4 MAST3 MFAP3L
MID1 MUC3B MYOM2 NFX1 NIPAL2 NOL12 NYNRIN OMG PCGF2 PDE4DIP PDGFA PHC3 PIP4K2B PLCH1 PLTP PLXNA1 PPP2R2B PRB1 PRDX2 PRKAG2 PSG1 RSPH14 S100A7 S100A8 SCN10A
SEMA4A SLAMF8 SLC12A8 SLC19A1 SLC7A8 SNHG14 SPEF1 SPON1 SPPL2B SRPK2 SSTR4 SUPT7L TAPBP TAT TLE4 TP63 TRAK1 TUT4 USP34 VDAC3 WIPF1 WNT10B ZNF35 ZNF37BP ZNF606

Decreased expression (99):
NR1H2, AZI2, ARHGEF5, RAPGEFL1, GLS2, FSD1, RAI14, CHN1, ZNF813, NR1H3, CLN6, CD2AP, ZNF768, IL17RA, FBRS, CHMP7, ARMC6, SYNJ2BP, SEC61A2, TSPAN1, OBI1, ZNF839, FCHO1, RNF146, PPAN,
IFT56, GATA6, SLC46A3, MORC3, DKK1, RAB11FIP1, FANCF, SNX15, PNRC1, TPCN1, NKAPD1, CCDC25, ZNF668, ASPHD1, NCAM2, MCMBP, ANKZF1, TMEM184B, DDX54, ZNF7, LAMA3, F3, EOGT, UBXN8, MED24,
FKBP5, KBTBD4, ARHGEF3, DPM2, NBEAL2, TRMU, VAV1, SMG9, RASGRP1, MSANTD2, CINP, HMBOX1, DNM1, ZC3H12A, NR1D2, BAHD1, AP1G2, SETMAR, FOXA1, SYT17, HOOK1, AUH, PLCG2, ZNF408, KDM3B,
FOXRED2, ZNHIT2, RHOBTB1, GAB2, RPRM, FGD6, DEAF1, CBR4, CLASP1, TAGLN, MTNAP1, ATP8B1, NPIPB15, LRIF1, SLC27A6, USP18, ASPSCR1, RPL13P5, ACTR8, TBL1XR1, KDM5C, ENTREP3, FAM13B, TBC1D13
